Organism: Homo sapiens
Source: Harmonizome dataset Tahoe Therapeutics Tahoe 100M Perturbation Atlas
Set type: drug perturbation
Association: gene-drug perturbation associations by differential expression of gene following drug perturbation
Measurement: gene expression by RNA-seq

Increased expression (100):
FNDC3B, MGAT5, P4HA1, GNPDA1, SCD, ERO1A, BTBD9, MSI2, TRIO, EGLN3, RNF149, GMDS, GBE1, CANX, PRKCA, HSPA5, FAT1, ERRFI1, PACSIN2, AHNAK, KIF16B, MYH9, FHIP1A, NPEPPS, PRELID2,
ESYT2, ATP2C2, UBR2, MBNL2, ARRDC3, MAP4K4, NDRG1, ARHGAP26, HNRNPA1, PLOD2, PTPRJ, HELZ, SMAD3, IGF1R, MCTP2, MYO5B, ZMYM2, PDK3, SORBS1, BIRC6, APP, STS, ARHGAP32, TRIM2, B4GALT5,
RAB6A, FNIP1, HNRNPA2B1, MBOAT2, SLC2A1, CTNND1, ARHGAP5, PGK1, PTK2, KDM3A, GRK3, AP3B1, RREB1, PADI1, TBC1D22A, CMIP, TM9SF2, ERBIN, MXD1, PFKFB3, DSCAML1, ABTB2, TRPC4AP, ARHGEF7, LPP,
SAMD12, RICTOR, MED13L, VPS37B, SBF2, PHC3, FNDC3A, LCORL, COPA, LPCAT1, NPSR1, KDM6A, ENO1, TJP2, YEATS2, SETD5, HNRNPU, DENND1A, MAL2, HDLBP, GRIN2B, SEC24D, PARP4, AGAP1, FRK

Decreased expression (100):
B2M GAPDH EGR1 LMO7 STAT1 PERP PTMA TMC5 LCN2 HLA-B RPS6 NCKAP5 IRF1 RAB7A MYO1E IFI6 C6orf132 LOC102724023 SQSTM1 FTL IFI27 STAT3 PLSCR1 IRS2 EZR
DSTN BLZF1 RPL35A MX2 IL20RA GOLGB1 SLC12A2 FOS GCLC PABPC1 PTBP3 RBM25 HM13 EIF1 EFNB2 MAN1A1 GCC2 RRBP1 ERC2 MX1 UBC MEIS2 MAP3K5 EPCAM MPHOSPH8
LOC112694756 ZSWIM6 ELF3 DSCAM EPHB2 SRRM2 ASH1L ERN1 FOXP1 ITPKC ZFP36L1 TMSB10 VMP1 SLC38A1 LUC7L3 PKM RBM39 SNTB1 MT2A RPL9 ACTG1 NUCB2 BPTF RPLP1 NFKBIZ
PHACTR4 RPS19 PLCB1 UBR1 ANKHD1 AREG DNAJC3 S100A10 PMP22 CPEB4 SMC4 RPL37 RPL30 ADNP EPSTI1 S100A9 TJP1 RPL12 TRERF1 PRRC2C GOLM2 MT1X BTG1 PARP9 SERPINB1

Gene set: Ligustrazine_COLO 205
Ligustrazine perturbation in COLO 205 cell line (Tahoe Therapeutics)
